# POR

Organism: Homo sapiens
Source: Harmonizome dataset CM4AI KOLF21J CRISPRi Gene Perturbation Atlas
Set type: gene perturbation
Association: gene-gene perturbation associations by differential expression of gene A following perturbation of gene B
Measurement: gene expression by RNA-seq

P450 (cytochrome) oxidoreductase. This gene encodes an endoplasmic reticulum membrane oxidoreductase with an FAD-binding domain and a flavodoxin-like domain. The protein binds two cofactors, FAD and FMN, which allow it to donate electrons directly from NADPH to all microsomal P450 enzymes. Mutations in this gene have been associated with various diseases, including apparent combined P450C17 and P450C21 deficiency, amenorrhea and disordered steroidogenesis, congenital adrenal hyperplasia and Antley-Bixler syndrome. [provided by RefSeq, Jul 2008] (NCBI Entrez Gene Database, 5447)

Increased expression (264):
ZBTB42, PLCXD3, GATA3, LVRN, LRRN4CL, MIA2, MBLAC1, TUBB1, CD53, CDH10, APOC2, ANKRD33, CHD5, MC5R, PIK3CG, RTN4RL1, OR10A6, LCN2, GCOM1, NKAIN1, ABCC3, CPLX1, ERAP2, EPHB3, PNMA8B,
H3C3, LMX1A, KRTAP13-4, MAPK11, HORMAD1, SLC6A1, GLYAT, SPAM1, PRODH2, OR52A5, PRICKLE4, SSTR1, NDST4, LACC1, TNFRSF6B, SLC35G5, DCAF4L1, TOMM20L, GRXCR2, PCDHGB3, KCNE2, FAM89A, F2, LONRF3, SPINK14,
LRRC61, MPL, ANGPTL3, FAM90A1, MYO1G, SPACA3, MLN, ZNF320, ARHGAP36, GDNF, TRAT1, ADH1A, CIITA, ASPA, TAS2R1, CA6, SERF1B, ADAMTSL5, ABCG5, MAS1, CSRP3, FAM90A11, NDP, MS4A5, DYNAP,
SOAT2, TAS1R2, FGFBP1, SAMD11, PGRMC1, PGA5, C7orf57, ZFP2, MYPN, PAPOLB, ABCC11, SMIM31, TEX13C, ATP5MGL, MPIG6B, KASH5, CCN4, ANGPTL8, ZAR1, YIPF7, RHCG, TAF9B, GSR, EXOC3L4, OR2L2,
C1orf87, GGT5, PTTG2, ERAS, SLC22A10, P2RY6, TAS2R5, CFHR4, SIX3, SIX2, CFAP74, ZNF280A, MAGEB1, CYP2F1, C1QL2, AMY2A, CFAP43, TPTE, AWAT2, OVOL3, IL5, DNASE2B, ULBP1, CD79A, AXDND1,
PDE6A, HSF1, HMGCS1, FAM177B, FAM209A, PCDHGA7, EVPLL, ISL2, CER1, THBD, EGR4, CXCR2, OR9A4, HHATL, SMYD1, CHRFAM7A, SMIM22, CCDC6, FBXO39, LRCOL1, EBF2, OR56A3, OPRK1, IGF2, ZNF843,
POU4F1, MTM1, GPRC6A, GAS2L2, ADAM12, DRC1, GCNT3, LRRC24, ITGAM, ERVV-2, CDH22, RGS4, CFAP47, SLC4A1, ZC3H12D, B4GALNT1, GPR68, TAGAP, CTSS, HNRNPA1, IPMK, AMIGO1, ARSH, AREG, NPR3,
IRX4, ASCL3, MMP12, ZPLD1, SPNS3, TTC36, MRGPRX3, ZC2HC1B, FAM161B, SLC22A9, ACRBP, SMCO3, MICA, GPR149, ANXA2R, ADAMTS18, ABCD2, TMEM86B, RNF222, CROCC2, ACKR2, ROM1, PRSS54, TSPAN32, TECRL,
TLDC2, DYRK2, LUC7L2, ATP5MF, LRATD1, ITGA6, DCHS2, ATP5MC2, APOA1, PTGDS, OR2A42, ENDOG, DNAJB11, EDA2R, LAPTM5, LMNTD1, HDX, KCNS3, ZNF620, TRIM31, HMGA2, TRAPPC5, TMEM170B, ACOT6, EPHB4,
PBX2, PDLIM4, THUMPD1, JAG1, CTC1, USP15, ENO2, CYP51A1, VPS13D, GPRIN1, CTSA, ALKBH3, PLCG2, NUDC, RFFL, BRF2, ELP3, DHRS11, PPP1R2, PI4KA, RBBP7, MAP4K1, SQLE, HLA-A, ZNF737,
AUH, PFDN1, MTHFD1, CYBC1, ZCCHC4, RABIF, HSD11B2, MRPS18B, ZSCAN18, DYDC2, WNT3, NOP9, NEIL2, GUCA1B

Decreased expression (122):
SLC16A8, ATP10B, HTR1A, CACNA1F, CCDC62, TUBGCP6, SMKR1, MAGEB17, EML2, CLEC4G, PLEKHB1, PCDHGB4, FGF8, PTGES3L, GAB3, SEH1L, CSPG4, TRIM73, ADH6, KAT2A, NLRP10, PTGER4, AHSG, CA4, CLCNKB,
TICAM1, PIK3R6, SLC23A3, FUT3, ANK3, PDCD1, LCNL1, NPIPB9, SPATA22, OTOF, TLR2, FANCL, BTG3, UBXN10, KLB, CDH26, CRACR2B, POR, IGSF10, ZCCHC18, GNAI2, ZNF99, IPCEF1, SLC7A9, IZUMO3,
AKAP14, PRAF2, MLLT10, FAM209B, QPRT, EPCIP, CLDND2, BTNL2, SLC25A30, FUNDC2, MAP3K9, ZBTB40, LRRC34, PER3, ONECUT2, SLC17A7, DISP3, PRRC2A, RYR2, YY1AP1, ETV1, MIS18A, PRDM6, ECE2, HTR2B,
COX5A, RPL32, HS3ST3A1, ELOVL2, ADAM11, IGFBP7, FASTKD2, CGAS, ZKSCAN8, ANOS1, MRPS22, MPHOSPH10, PPP6R3, MICB, PLD3, EIF2D, STUB1, PTRH1, PREP, PDS5B, CFAP300, DNAH6, GATAD2A, PLEKHA1, ALDH3A2,
SEMA4F, RPS26, SLC10A4, AP1G1, EID1, WDR81, SH2D4A, PCBP2, SLC44A1, SIRAL2, KCNT2, RHNO1, CDC14B, GABRR3, PCK2, DOK4, ZNF84, MANSC1, SLC7A1, VDAC1, DIDO1, UBA6
